Organism: Homo sapiens
Source: Enrichr library LINCS L1000 CRISPR KO Consensus Sigs
Set type: genes differentially expressed after knockdown, knockout, mutation or overexpression of the named gene
Resource: https://maayanlab.cloud/sigcom-lincs/#/Download

Up-regulated or higher (247):
ITGA2, KIF14, MAP7, VWF, PPA2, MAP2K6, KIF23, CCNC, MFAP4, CLPX, TDP1, SPC25, SPARCL1, MYH11, CEP55, TRIP13, RAPGEF5, DPAGT1, CADM1, CREB3L2, CRTC3, IGSF1, LAMC1, IFI16, GPC3,
AQP3, AQP1, GRIA2, PDLIM1, SPRY1, PODXL, RAD51C, CLDND1, CDKN2C, CTSW, IGFBP5, SPINK1, MECOM, HADH, NEDD4, KIF18B, LGALS1, ATAD2, TGFBR3, CA12, ANP32A, RBBP7, OLFM1, ABCC5, PIP4K2A,
MAPK9, TYROBP, ANGPT2, TAB2, WWC3, TFPI, FOXF1, NOTCH2, PSME4, PAX6, ITPR1, CPE, DHRS2, TFF1, RAP1GDS1, DCUN1D4, HS2ST1, PURA, MAOA, SPDL1, HEATR1, DEPDC1, HYOU1, UBR5, MAN2A1,
UBR7, CD93, LPP, EMP2, TMEM109, YTHDC2, ANKMY2, ANO1, NR2F2, PAK2, MOCS2, FASN, LMO2, RGS5, NBPF10, TGM2, HOXB2, RPS6KA5, DPYSL3, KIF5B, SNAP25, HLTF, KIF20A, VPS28, ESR1,
MIF, LRRFIP1, DDHD2, LMO4, COPS4, CRABP2, HOPX, HNRNPA2B1, SRP72, ZEB1, ARMCX3, SPEN, ASPM, FZD2, ANKRD17, IGFBP4, LRP8, ZBTB35, PAFAH1B1, LRRC17, COMMD10, PAPSS1, HIPK1, RASL12, RPS6KA3,
COL15A1, AHNAK, NR2F1, TNC, KMT2A, DCPH1, MDFIC, PRKD3, PLK1, PPP3CA, SEC24D, PDE10A, CDKN3, FZD6, KANK2, MYBL1, MSX1, CBX6, PRKACB, PTCH1, EIF4G1, HACD3, ENOPH1, TIMP3, TMEM158,
IFT57, ZW10, RAB11A, TBL1X, COL4A2, PPARG, CDC7, MAN1A2, KCTD5, NRP1, COL3A1, GPM6A, HAT1, NRGN, PIAS1, STK17A, PNMA1, SLC38A1, MECP2, ACKR1, TSPAN5, DLAT, S100A2, MMP2, MEIS2,
SERPINA6, COL6A3, LAMP5, GNAS, FCGBP, MPZL2, DIO2, KIF2A, SUB1, DPP8, COL6A1, TBC1D30, NETO2, KRT19, PPAT, FNBP1, CENPE, SLC39A6, TMPO, KCTD12, BRD2, PDLIM3, PBK, GSTM3, NTRK2,
PMP22, CBX5, PWP1, PLAT, AGR2, COL6A2, CDC42SE1, ALDH1A2, DCK, SDC2, PLSCR4, PDPK1, TSPAN7, BCAR3, ITM2A, CBX1, P2RY14, ME2, MATN2, MEIS1, CTNNAL1, PRC1, MGP, LMNB1, FOXA1,
UIMC1, SRGN, HEY1, HS3ST1, CD200, ANP32E, S100A10, NUCKS1, MBOAT7, BEX3, NEMP1, DDX21, CD99, JADE2, SKP2, FABP4, POLE2, ADGRL2, DNMT1, KCTD9, SETBP1, TMED5

Down-regulated or lower (247):
ROBO1, SPINT1, KLHL41, ZNHIT1, ETHE1, NOX4, AOX1, DEFA4, MRPL23, PRUNE2, MPO, PYCARD, SLC1A1, FOSL2, TNIP1, COCH, TNNC2, CD38, ATP6V1G1, AKIRIN1, BTG1, MVP, ECM1, BCL2A1, NDUFB7,
LRRC15, AUTS2, GSPT2, CXCL9, EDN1, LTF, IFI6, PSAP, TIMP2, AK1, CALML5, NR1D2, ETFB, TOX3, EIF5A, ARG1, PYGB, CAPN3, MZB1, DPEP1, BHLHE41, TSPAN8, RALA, LAMP3, EPS8L2,
CCN3, CTBP2, CRISP3, PCNA, RABGAP1L, POU2AF1, JUP, AKAP12, PNMA2, MYL1, SLC67A1, LAMP1, MME, TCL1A, CEACAM6, CYP1B1, AKR1C2, IL15, ARMCX1, LGMN, MYB, GPX3, NPIPB3, CD52, CCN2,
SLC44A4, BAMBI, MSRB2, EPCAM, MCUR1, TGFA, SMCO4, COL4A3, TPM2, GPNMB, CKM, ACTA1, CYBB, ZFAND5, IRF7, CAST, GPC4, LYRM4, UROD, GRN, ADM, PIN1, S100A8, DNAJB1, RPS27L,
LIMK2, TMEM131L, GSTP1, PRTN3, RBP4, PLA2G4C, CFB, BIN1, GSTT1, LY96, THBS1, BIRC3, PIP5K1B, CD58, FCN1, SLAMF7, C5AR1, CES2, CCP110, RCN1, GPI, PRSS8, EPHX1, HPS4, CCDC81,
F5, CARS2, TF, CXCL12, BBOX1, OAS1, VPREB1, DSP, TUBB2A, GABARAPL1, HDAC9, CLDN10, FTH1, CITED2, TRIP6, INHBA, VAT1, FZD5, DNTT, S100P, PPP1R7, VGLL4, AAMDC, BCL2L1, GPX1,
FAM110B, TUBB2B, NPY, ALDH2, FIS1, DIPK1A, JAG1, ZIC1, S100A9, CHAC1, BSG, TIMM13, COG7, SIK1, AKAP9, UCHL1, IRS2, VNN1, GPX4, PXDC1, FABP7, AKR1B1, RETREG1, TXNDC9, COL11A1,
MCOLN1, ALDH1A1, VEGFA, MYBPC1, TBC1D4, HSPH1, CEMIP, CHST15, SCEL, CEACAM8, BUD31, PHLDA2, TPD52L1, AOC1, NEU1, TUFT1, DDIT4, ALDH3B1, DEPP1, VDAC1, PPFIBP2, ZNF91, KHDRBS3, RND3, HLA-DQA1,
IFRD2, EFNB2, S100A12, TNNC1, RRAGD, LGALS9, ACAA1, CDKN1A, PLAAT3, QPCT, PACSIN2, EREG, CTSA, PERP, ANXA3, POLR2J, TTN, GPR137B, HDLBP, NPC2, ATF3, KRT23, HMOX1, TMC5, YBX3,
AZGP1, IGLL1, CDH1, COQ8A, RCAN1, HBD, IL32, SPOCK1, CST7, ZNF394, P4HA2, HSPB1, SDC1, AHCY, PADI2, TSPO, KAZN, NR4A2, RNF167, CRYAB, ARPC4, TKT

Set: AK3
